Gene list: CPC007 A375 6H-BRD-K23673040-10.0
Species: Homo sapiens
Database: Enrichr library LINCS L1000 Chem Pert
Set type: genes differentially expressed after treatment with a drug or compound
Resource: https://clue.io/

Up-regulated or higher (52):
- MTERF3 (mitochondrial transcription termination factor 3)
- DOCK9 (dedicator of cytokinesis 9)
- BMP15 (bone morphogenetic protein 15)
- GNB2 (G protein subunit beta 2)
- ADCK2 (aarF domain containing kinase 2)
- DR1 (down-regulator of transcription 1)
- CCT8L2 (chaperonin containing TCP1 subunit 8 like 2)
- RUSF1 (RUS family member 1)
- IDS (iduronate 2-sulfatase)
- ARMC1 (armadillo repeat containing 1)
- AMIGO2 (adhesion molecule with Ig like domain 2)
- CALU (calumenin)
- TMED10 (transmembrane p24 trafficking protein 10)
- MAPRE3 (microtubule associated protein RP/EB family member 3)
- VIPAS39 (VPS33B interacting protein, apical-basolateral polarity regulator, spe-39 homolog)
- LINC00115 (long independently transcribed non-coding RNA 115)
- CAST (calpastatin)
- NOX4 (NADPH oxidase 4)
- GABRB3 (gamma-aminobutyric acid type A receptor subunit beta3)
- WWC2 (WW and C2 domain containing 2)
- CYB561 (cytochrome b561)
- EFHD1 (EF-hand domain family member D1)
- SNHG20 (small nucleolar RNA host gene 20)
- MYCBP (MYC binding protein)
- CALCRL (calcitonin receptor like receptor)
- KRT18 (keratin 18)
- UCP3 (uncoupling protein 3)
- IL6ST (interleukin 6 cytokine family signal transducer)
- CEP104 (centrosomal protein 104)
- AFF1 (ALF transcription elongation factor 1)
- BCL7B (BAF chromatin remodeling complex subunit BCL7B)
- TLE5 (TLE family member 5, transcriptional modulator)
- RAP2A (RAP2A, member of RAS oncogene family)
- NR0B1 (nuclear receptor subfamily 0 group B member 1)
- EPHX2 (epoxide hydrolase 2)
- APOOL (apolipoprotein O like)
- CASP1 (caspase 1)
- PTPRF (protein tyrosine phosphatase receptor type F)
- ALDH3A2 (aldehyde dehydrogenase 3 family member A2)
- AEN (apoptosis enhancing nuclease)
- KIAA0485
- NPM1 (nucleophosmin 1)
- NRG1 (neuregulin 1)
- NR0B2 (nuclear receptor subfamily 0 group B member 2)
- TCP10L3 (t-complex 10 like 3 (pseudogene))
- IER3 (immediate early response 3)
- MRPL15 (mitochondrial ribosomal protein L15)
- COCH (cochlin)
- PPP1R14B (protein phosphatase 1 regulatory inhibitor subunit 14B)
- NUBP2 (NUBP iron-sulfur cluster assembly factor 2, cytosolic)
- HES1 (hes family bHLH transcription factor 1)
- LARP1 (La ribonucleoprotein 1, translational regulator)

Down-regulated or lower (49):
- NPRL3 (NPR3 like, GATOR1 complex subunit)
- ATG2B (autophagy related 2B)
- CALHM2 (calcium homeostasis modulator family member 2)
- CDC40 (cell division cycle 40)
- MPC1 (mitochondrial pyruvate carrier 1)
- RFC5 (replication factor C subunit 5)
- CNGB1 (cyclic nucleotide gated channel subunit beta 1)
- FGFR3 (fibroblast growth factor receptor 3)
- NIPSNAP1 (nipsnap homolog 1)
- DCTN1 (dynactin subunit 1)
- CEP83 (centrosomal protein 83)
- ZNF593 (zinc finger protein 593)
- AIMP2 (aminoacyl tRNA synthetase complex interacting multifunctional protein 2)
- SMC4 (structural maintenance of chromosomes 4)
- APBA2 (amyloid beta precursor protein binding family A member 2)
- ARL4C (ARF like GTPase 4C)
- AURKA (aurora kinase A)
- AOX1 (aldehyde oxidase 1)
- DOK2 (docking protein 2)
- GRB10 (growth factor receptor bound protein 10)
- KIF14 (kinesin family member 14)
- TRPM3 (transient receptor potential cation channel subfamily M member 3)
- MAPKAPK2 (MAPK activated protein kinase 2)
- KDM5A (lysine demethylase 5A)
- ALPP (alkaline phosphatase, placental)
- ATP2B2 (ATPase plasma membrane Ca2+ transporting 2)
- SKIC2 (SKI2 subunit of superkiller complex)
- FGD6 (FYVE, RhoGEF and PH domain containing 6)
- CTNNAL1 (catenin alpha like 1)
- FADS3 (fatty acid desaturase 3)
- BMP1 (bone morphogenetic protein 1)
- CPED1 (cadherin like and PC-esterase domain containing 1)
- H4C5 (H4 clustered histone 5)
- BID (BH3 interacting domain death agonist)
- CARMIL1 (capping protein regulator and myosin 1 linker 1)
- GALE (UDP-galactose-4-epimerase)
- CDK1 (cyclin dependent kinase 1)
- ACRV1 (acrosomal vesicle protein 1)
- DHDDS (dehydrodolichyl diphosphate synthase subunit)
- DENR (density regulated re-initiation and release factor)
- TARBP1 (tRNA guanosine 2 -O-methyltransferase TARBP1)
- KEAP1 (kelch like ECH associated protein 1)
- NOP14-AS1 (NOP14 antisense RNA 1)
- EIF1AX (eukaryotic translation initiation factor 1A X-linked)
- GOLGB1 (golgin B1)
- ASAP3 (ArfGAP with SH3 domain, ankyrin repeat and PH domain 3)
- EML3 (EMAP like 3)
- CETN3 (centrin 3)
- FAT1 (FAT atypical cadherin 1)
